RRM2B
Homo sapiens, CM4AI KOLF21J CRISPRi Gene Perturbation Atlas, Harmonizome

Up-regulated genes (248):
ACAN, ACKR2, ACTB, ACTL10, ADGRA1, AFTPH, AGBL1, AKAP14, ALKBH1, ANKRD1, ANKRD42, ARHGAP36, ASB5, ATXN7L3B, B3GALT4, BANF2, BMP5, BMX, C1GALT1, C1QL2, C3AR1, C9orf43, CA5A, CABCOCO1, CACHD1,
CACNG7, CAPN7, CCDC124, CCDC152, CCDC22, CCDC27, CD22, CD27, CD48, CDK2AP2, CDX1, CELF3, CFAP276, CHAT, CIDEC, CIMAP1C, CLCNKB, CMPK1, CNTNAP5, CPB1, CREB3L3, CRH, CTDSP2, CTTNBP2, CYP2E1,
CYP3A43, CYP4A22, CYP51A1, CYSLTR1, DEFB109B, DIO1, DVL1, EBF3, EBI3, ECI1, ELL, ENPP6, EPM2A, EPPIN, ERAP2, ERAS, ERI3, ERICH3, ETV3L, EXOSC2, EZHIP, FAM135B, FAM81B, FGF21, FGF23,
FGL2, FNDC8, GABBR1, GABPB2, GALNT13, GALNT15, GATA5, GCNT1, GJA3, GOLGA8N, H2BC26, H3C1, HAPSTR2, HOPX, HSPB2, HTR3C, IDI2, IGFBP7, IL12RB1, IL2RB, IQCF1, ITGA11, IYD, KCNE4, KCNF1,
KCNK9, KHDC1L, KIAA1755, KLHL12, KLHL33, KLK3, LAIR1, LCT, LITAF, LMOD2, LMOD3, LOC124903372, LRRC25, LRRC31, LRRC52, LRRC71, LRRIQ3, LY6G6C, LY6G6F, MAB21L2, MAPK11, MED12, MEP1A, MICU1, MMP12,
MPP4, MRPL28, MS4A8, MTNR1B, MUC13, MXD3, MYADML2, MYCN, MYOC, NAA11, NECAB2, NKX2-2, NLRP10, NOTO, NPPA, NPPB, NPR3, NTSR2, NUTM2G, NYAP2, OR2V1, OR51I2, OR8D4, OTOP2, P2RX2,
PAGE4, PATE1, PCDHA7, PCDHGB2, PCID2, PCSK1, PDE7B, PDZRN4, PHF8, PLA2G1B, PLCD4, POM121L2, POTEI, POU3F4, PRG3, PRICKLE4, PRM1, PRODH2, PRPH, PRR23B, PRSS27, PSCA, PTGFR, PTPN20, PTPRH,
PVRIG, RBBP5, RGS13, RMDN3, RPL23, RPL37, S100G, SAMHD1, SCGN, SCN2B, SEL1L2, SERF1A, SERPINA12, SERPING1, SGCA, SHOX2, SI, SIGLEC7, SIGLECL1, SLC10A5, SLC17A3, SLC17A8, SLC22A14, SLC25A52, SLC26A4,
SLC2A7, SLC34A3, SLC37A2, SLC38A3, SLC9A3, SLFN12L, SLX1B, SOST, SPATA31H1, SPI1, SPMIP3, STYXL2, SUB1, SULT2B1, TAF7L, TAPBPL, TBCE, TBX1, TCF23, TDRD9, TECTA, TEKT1, TGM3, TIGIT, TIMM21,
TLR4, TMEM236, TMEM88, TMPPE, TMPRSS15, TNFSF10, TRIM77, TSGA13, TTC24, TUBB1, TYRP1, UBE2NL, USP47, USPL1, VXN, WAS, WDR64, WFDC13, XPNPEP2, YIPF7, ZBED6, ZNF560, ZNF611
